Set: Feedforward Myc Lineage-Specific Housekeeping GSE125493 2
Species: Mus musculus
Database: Enrichr library RNAseq Automatic GEO Signatures Mouse
Study: GSE125493
Set type: genes differentially expressed between conditions of a GEO RNA-seq study

Up-regulated or higher (250):
Osbpl5, Pusl1, Ebna1bp2, Znrd2, Clip1, Cinp, Sik1, Dpf1, Ccdc116, Sccpdh, Pus7, Simc1, Spag4, Gpam, Clcn3, Fkbp4, Las1l, Tef, Rev1, Wdr55, Otud4, Pak1ip1, Rbm28, Fbxo31, Ybx3,
Heatr1, Sec61a2, Dyrk3, Mettl13, Apeh, Dis3, Acap3, Acsl1, Eif2b3, Mphosph10, Efl1, Arhgef18, Entpd6, Phtf2, Smyd5, Hcn3, Tbc1d15, Frmd4a, Jmy, Septin9, Dnajc25, Styx-ps, Ktn1, Rrp9, Sinhcaf,
Ccnd1, Bcl2, Pdk1, Nt5c3, Gypc, Garre1, Mtap, Rbfa, Shfl, Selenoi, Sec31a, Atxn7l2, Wdr43, Slc25a22, Fcho2, Cry2, Cog3, Zfp639, Tlcd1, Ralgapa2, Srsf1, Knop1, Senp5, Abcf1, Cers4,
Bzw2, Slc25a33, Ca12, Gtf3c4, Pcgf6, Srm, Mrpl30, Pfkp, Nap1l1, Fam117b, Bag2, Ptch1, Pdp1, Eif3g, Wdr36, Kdsr, Fam185a, Ahctf1, Usp36, Sms, Tube1, Rita1, Phf20, Polr3g, Golim4,
Znhit6, Fkbp1a, Utp18, Fndc10, Coq8a, Rxylt1, Smim13, Glul, Cluh, Hikeshi, Pcsk4, Pomt1, Setd7, Cyb5r1, Ide, Eml4, Tada2a, Nsun5, Rtcb, Dnase1, Zfp568, Ssbp1, Nup54, Slc29a2, Syde2,
Wdr73, Gsdme, Lancl1, Stc2, Usp46, Klhl21, Jmjd6, Fam220a, Uxs1, Atad3a, Arv1, Thop1, Slc5a3, Polr1b, Ppat, Naf1, Ezh1, Snapc4, Pip4p2, Necap1, Elp1, Eif1a, Rae1, Nr1d1, Rab3a,
Polr3h, Ddx47, Idh3b, Icam5, Bcl2l15, Pvr, Usp28, Ccdc137, Lin28b, Ifrd2, Zmynd19, D930048N14Rik, Taf1c, Uba6, Akr1b1, Sphk2, Kat2a, Amigo1, Foxn2, Mat2a, Bag4, Mrps30, Trub1, Fig4, Dbp,
Eif4e, Nt5dc3, Gtf2h2, Stard4, St6galnac4, Ddx10, Pex11g, Wdr3, Rrp1b, Mrps9, Nr1d2, Nup205, Exosc7, Hilpda, Tgif1, Clint1, Trit1, Nln, Rad52, Xkr8, Taf4b, 9330151L19Rik, Ube2frt, Mars2, Polr3d,
Tgs1, Xpc, Ifrd1, Eif4e2, Sdad1, Mxi1, Usp40, Gemin5, Nsfl1c, Trmu, Qtrt2, Clstn3, Myo19, Vps13a, Nampt, Gpr155, Dhx33, St3gal4, Rhebl1, Thra, Per3, Utp4, Prodh, Zfp28, Gne,
Abl2, Mga, Slurp1, Tiparp, Zbtb44, Pwp1, Trim25, Klf9, Fv1, Zdhhc9, Pals2, Imp4, Nsun2, Tspan4, Tnip2, Qdpr, Pabpc4, Pdcd4, C1ra, Slc19a1, Arl10, Slc5a6, Hps3, Il15ra, Rpp40

Down-regulated or lower (250):
Dscc1, Wdr37, Xiap, Top2a, Inpp5d, Zfp68, B3gnt5, Myo1g, H2-T10, Phf12, Zfp367, Cdkn1b, Ppp6r1, Ncaph, Cflar, S100pbp, Mcm3, Exoc7, Abca7, Tedc2, Trafd1, Cdc45, Mxd3, Mindy1, Snx33,
Siglecg, Cntrob, Kdm4a, Nfatc2ip, Primpol, Abl1, Dpysl2, Pidd1, Stil, Ccni, Irgq, Lhx2, Coro1a, Hmgb2, Dock8, Apaf1, H2-Q7, Wdr5b, Vgll4, Tacc3, Drc7, Ttbk2, Ndc80, Limd2, Fam219a,
Mtmr14, Crkl, Otud7b, Map7, Cebpg, Adam8, Casp8, Arid4a, Xkr7, Kctd7, Cyth2, Foxm1, Ubn1, Lck, Neurl1b, Fmo1, Fancg, Cdkn2c, Mtmr4, Zscan21, Rgs12, Nsd3, Gas7, Vdac3, Rpa1,
Hnrnpul1, Pbk, Chaf1b, Pias3, Bcl2l1, H2-Q4, Ccnd3, Plekho2, Kmt5c, Mbd1, Rchy1, Pik3r1, Tnks, Nos1, Kif4, Col20a1, Aars1, Ccnf, Dnajb1, Mcm4, Atp6v1b2, Arhgap27, Fbxo48, Amph, Dnah8,
Racgap1, Phactr2, E2f7, Mbd4, Asb1, Lin54, Tonsl, Tmpo, Zswim4, Rrm2, Accs, Gnb4, Uckl1, Cux1, Lca5, Ipo9, Slc14a1, Tk1, Actr3, Ckap2l, Cnot6, Ect2, Rbmx, Kif11, Cpeb4,
Mex3c, Senp1, Neil3, Dynlt1c, Acox3, Evi5l, Acss1, Ticrr, Sgo2a, Pclaf, Mcm5, Ctc1, Ncapd3, Rfc3, Gtf3c5, Ulbp1, Agl, Snap29, Rspry1, Kif23, Mroh2a, AIM1, Plekhg2, Nfkbie, Cdca3,
E2f8, Tubgcp2, Pnkp, Crtam, Cklf, Spag5, Atad2, Msh5, Atp2b4, Nsd2, Mtmr12, Prc1, Fes, Zw10, Depdc1b, Tcf19, Mta2, Fam221a, E2f2, Dlgap5, Tbc1d13, Phlda1, Wdr76, Rel, Prr11,
Ska2, Frmd8, Elmo2, Flywch1, Fbxo42, Frmd6, Gba2, Sgip1, Frmd5, Mcu, Actg1, Ppp2r5b, Tubgcp3, Gpsm2, Atp6v1a, Rad51d, Git2, Dck, Proser3, Ears2, Sbk1, Kif18b, Nusap1, Rnf168, Cdk2,
Hsd17b7, Spc25, Slbp, Ufd1, H2az2, Add1, Mier3, Adss1, Fundc2b, Cenpl, Skp2, Acox1, Orc6, Rnf181, Pcdhgb7, Insm1, Myl10, Snn, Notch1, Casp3, Fam13b, Tax1bp3, Mdm2, Cchcr1, Cdc25c,
Ip6k2, Ppp1r10, Kif22, Tacc1, Arhgap19, Rbl1, Zfyve1, Rbbp4, Ptpre, Ctdsp2, Ostm1, H60b, Rbm5, Cdc42se2, Ppp1r21, Hp1bp3, Ncf2, Asf1b, Tada3, Mpeg1, Nudt17, Ccng2, Synj1, Gdpd3, Aurka
